Organism: Homo sapiens
Source: Harmonizome dataset LINCS L1000 CMAP Signatures of Differentially Expressed Genes for Small Molecules
Set type: small molecule perturbation
Association: gene-small molecule associations by differential expression of gene following small molecule perturbation
Measurement: gene expression by L1000 assay

Increased expression (94):
1060P11.3, ABCA8, ANKRD10, ANKRD36B, APOD, ASS1, BTG2, CA12, CCL18, CCNG2, CEACAM6, CFD, CGA, CHI3L1, COL14A1, CPE, CPSF1, CTSK, CYP1B1, DCN, DKFZP586I1420, DNAJC12, DPT, DSP, EFEMP1,
ENPP2, F13A1, FCGBP, FN1, FOLR1, FRZB, G0S2, GDF15, GOLGA8A, GUSBP11, HACD3, HES1, ID4, IER3, IGHD, IGHM, IGKC, IGKV1-5, IGKV4-1, ITM2A, JCHAIN, KDM3A, KLHL21, KRT17, LAMA3,
LAMP5, LGALS3, LMO3, LTF, LUM, MMP9, MTSS1, MUC5B, MXRA5, N4BP2L2, NDRG1, NFIL3, NOX4, OGN, OSBPL3, PLA2G2A, PLTP, POU2AF1, PTCH1, PTGER4, PTN, PTPN13, RALGDS, RBP4, RGS1,
S100P, SATB2, SDC2, SELENOP, SERPINF1, SOX4, SPARCL1, SPP1, SRGN, STON1, STX1A, SULT1C2, TFF1, TGFBR3, THBS1, TNC, VTCN1, WWTR1, XIST

Decreased expression (60):
- ALOX5 (arachidonate 5-lipoxygenase)
- ANXA3 (annexin A3)
- APP (amyloid beta precursor protein)
- AQP9 (aquaporin 9)
- ARHGDIB (Rho GDP dissociation inhibitor beta)
- ARL4C (ARF like GTPase 4C)
- ASPH (aspartate beta-hydroxylase)
- ATP1B1 (ATPase Na+/K+ transporting subunit beta 1)
- BASP1 (brain abundant membrane attached signal protein 1)
- CCND1 (cyclin D1)
- CCND3 (cyclin D3)
- CD59 (CD59 molecule (CD59 blood group))
- CD81 (CD81 molecule)
- CDC25A (cell division cycle 25A)
- CDC42 (cell division cycle 42)
- COL1A2 (collagen type I alpha 2 chain)
- CREB1 (cAMP responsive element binding protein 1)
- CSRP2 (cysteine and glycine rich protein 2)
- CTSZ (cathepsin Z)
- CXCL10 (C-X-C motif chemokine ligand 10)
- CXCL11 (C-X-C motif chemokine ligand 11)
- DDX3Y (DEAD-box helicase 3 Y-linked)
- ECM1 (extracellular matrix protein 1)
- EIF5A (eukaryotic translation initiation factor 5A)
- EMX2 (empty spiracles homeobox 2)
- ERAP2 (endoplasmic reticulum aminopeptidase 2)
- ERO1A (endoplasmic reticulum oxidoreductase 1 alpha)
- ETV5 (ETS variant transcription factor 5)
- FABP6 (fatty acid binding protein 6)
- FKBP14 (FKBP prolyl isomerase 14)
- FOSL1 (FOS like 1, AP-1 transcription factor subunit)
- FSTL1 (follistatin like 1)
- GNAS (GNAS complex locus)
- GRB7 (growth factor receptor bound protein 7)
- GSTT1 (glutathione S-transferase theta 1)
- H4C3 (H4 clustered histone 3)
- HMGCS1 (3-hydroxy-3-methylglutaryl-CoA synthase 1)
- HSPA1A (heat shock protein family A (Hsp70) member 1A)
- KDM5D (lysine demethylase 5D)
- KLK10 (kallikrein related peptidase 10)
- KLK11 (kallikrein related peptidase 11)
- LMO2 (LIM domain only 2)
- LRRC59 (leucine rich repeat containing 59)
- MSMO1 (methylsterol monooxygenase 1)
- PFKFB3 (6-phosphofructo-2-kinase/fructose-2,6-biphosphatase 3)
- PHB1 (prohibitin 1)
- PHLDA1 (pleckstrin homology like domain family A member 1)
- PI3 (peptidase inhibitor 3)
- PKM (pyruvate kinase M1/2)
- RGCC (regulator of cell cycle)
- RRS1 (regulator of ribosome synthesis 1)
- S100A12 (S100 calcium binding protein A12)
- S100A8 (S100 calcium binding protein A8)
- SERPINB9 (serpin family B member 9)
- SLC7A5 (solute carrier family 7 member 5)
- SPARC (secreted protein acidic and cysteine rich)
- TACSTD2 (tumor associated calcium signal transducer 2)
- TNS1 (tensin 1)
- YWHAB (tyrosine 3-monooxygenase/tryptophan 5-monooxygenase activation protein beta)
- YWHAE (tyrosine 3-monooxygenase/tryptophan 5-monooxygenase activation protein epsilon)

Gene list: BRD-K02708799_GSK-1059615_HS578T_3_h_10_um
